Organism: Homo sapiens
Source: Enrichr library LINCS L1000 Chem Pert Consensus Sigs
Set type: genes differentially expressed after treatment with a drug or compound
Resource: https://maayanlab.cloud/sigcom-lincs/#/Download

Up-regulated or higher (245):
AAMDC, ACAT2, ACOT9, ADAMDEC1, ALDH2, ANP32E, ANPEP, ANXA1, AOC1, AOX1, APBB2, APOBEC3G, APOC2, ARHGEF12, ARID4B, ASAP2, ATP11B, ATXN1, BCL2A1, BUB1, C2CD2, C2CD5, CALML5, CASP2, CASP7,
CAV1, CAVIN2, CCL19, CCL20, CCL5, CCN1, CCN5, CCNB1, CCNB2, CD52, CD58, CD9, CDC20, CDH11, CDKN2A, CEP55, CFLAR, CIT, CLEC2B, CNIH3, CNN3, CNOT4, COCH, COL15A1, COL5A2,
CSNK2A2, CSTA, CTSH, CTSK, CXCL12, CXCL13, CYCS, DCXR, DDR2, DENND2D, DHRS2, DHTKD1, DIRAS3, DKK1, DKK3, DMBT1, DMD, DNAJB6, DPP8, ECM1, EHBP1, EMP1, EPHA4, ETV1, EXOSC4,
F2R, F2RL1, F3, FASTKD5, FBXW7, FGL2, FHL1, FKBP11, FSTL1, GATM, GC, GEM, GLIPR1, GOLGA8H, GPER1, GSTO1, HBB, HERC6, HMGA2, HOPX, HOXC10, HSD11B1, IFI27, IFI44, IFI44L,
IFI6, IFIH1, IFIT1, IGFBP5, IGFBP6, IGHMBP2, IL13RA2, IL1B, IL1RN, IPO13, IQGAP2, ISG20, ITFG1, ITGA6, ITGB3BP, ITPK1, JCHAIN, KIF14, KIF5C, KRT13, KRT15, KRT17, KRT5, LGALS2, LHFPL6,
LMO2, LPXN, LRRC17, LTF, LY96, MAMLD1, MAP2K5, MAPK13, MAST4, MBD2, MBNL2, ME2, MEA1, MECOM, MEF2A, MGAT2, MGP, MMP1, MOXD1, MRPL35, MT2A, NDC80, NDUFA3, NDUFB8, NR2F1,
NR2F2, NSG1, NT5E, NUSAP1, OLFM4, PAM, PAPSS2, PARM1, PCDH9, PCOLCE2, PCP4, PDZD2, PEG10, PENK, PEX11A, PFKP, PGAM1, PHKA1, PITPNC1, PKP1, PLAUR, PLCB1, PLCB3, PLS3, PLXNC1,
PMAIP1, POLR2I, POU2AF1, PPCS, PRKACB, PRKAR2B, PRR16, PTDSS1, PTGDR, PTPRG, PTTG1, PURA, RAMP1, RAP1A, RCAN2, RGS1, RGS4, RHOB, ROBO1, RSU1, RTN3, S100A2, S100A8, SATB2, SCG2,
SCG5, SERPINA3, SERPINA5, SERPINF1, SFN, SH3BGRL, SLC27A3, SMAD1, SMAD2, SMURF2, SNED1, SOAT1, SORBS2, SOX11, SPAG5, SPDL1, SPINK2, SPRR2B, SPRY2, STAT3, STC1, STK17A, SUPV3L1, TAF15, TARBP1,
TBC1D31, TMEM158, TMEM176B, TMT1A, TNFSF4, TPSAB1, TPSB2, TRAPPC3, TRIB2, TRIM22, TSPAN6, TSPAN8, UBE2J1, UCHL1, USP14, VPS35, WIPF1, XAF1, ZMYM4, ZWINT

Down-regulated or lower (242):
ANXA4, ADIRF, P4HA2, CYP1A1, SASH1, AMIGO2, CYB5R2, MUC5AC, BOP1, FTH1, CKB, PTPRN2, TBX3, MT1F, SLC16A1, CRIP1, CD1E, GPRC5B, CACNA1D, NUDT9, GABRE, SELENBP1, PELI1, HILPDA, HSPA8,
KAT6B, DIPK1A, AKR1B1, MT1M, RAB4A, GDF15, GSPT2, PPOX, ADA, PLXNB1, GULP1, KAT2B, VEGFA, BMP4, MAGEA6, CYP24A1, SLC75A1, SCYL3, ANXA3, RGCC, COL9A3, IARS2, GLA, ACTC1, ERBB4,
CLC, FOSL2, GPX2, FRY, VPS28, ENC1, L1CAM, TPBG, ARFGEF1, HNRNPF, PRKDC, ARPP19, PON2, RAP1GAP, ABCG2, SNAP25, PRPS1, CPB1, QPRT, EFHD1, CXCR4, ANOS1, GNA15, DUSP6, DCLK1,
ASS1, VTCN1, POR, ATP7B, SIGLEC15, PLCL1, CD200, CD36, JAG1, IL4R, CYP2A6, KDM3A, SCN3A, WT1, VAMP1, UGP2, KAZN, PIM1, MAGEA3, GCLC, FOXE1, SH3GL3, MICAL2, LGR4, SLC39A14,
BICC1, HPGD, UPK1B, PDZK1IP1, SLC16A6, MFNG, CMTM6, ABCC3, HES1, HSPA6, FGF9, NAMPT, SQOR, SLC16A5, CARMIL1, WASF3, CARD10, KLK6, MAL, MARCKSL1, VNN1, PLIN2, MARCKS, SMC1A, PRKX,
TJP2, ZBTB18, NOL3, TAL1, GAS1, F13A1, CELSR1, MUC16, ZNF423, PUF60, COL1A1, HSPA2, PIP, LYPLA1, ST6GALNAC2, TRAM1, KCNN2, KRT20, DDIT4, ARHGAP4, DHRS7, LAMP5, TES, EPN2, PRTN3,
AFF1, TCN1, MAST2, INSIG1, SLCO4A1, GCHFR, CPOX, BTG1, LRIG1, NES, EIF3F, USP25, SLC27A2, PIN1, CD1B, GLB1L2, FZD5, LMO3, CHD7, RBKS, SIK1, HOXB2, IER3, CEACAM6, COL10A1,
DAXX, PWP1, CRISP3, ADAMTS1, HMOX1, SETD5, NXN, SYT1, SLC34A2, DUSP2, SCRIB, AKR1C3, CCNG2, TIMP4, ALAS2, CDKN1C, PSAP, SORL1, LRP2, TRIB3, PRDX2, IRS2, TCEA1, S100A12, SRSF6,
EEF1D, DUOX2, TM4SF1, CHN2, EFNB2, LAMC2, SLC2A1, MSLN, VAV3, PRELP, PUDP, ELANE, TOX3, RAB11FIP1, PLPP2, EPS8L2, FABP4, SC5D, INTS3, CDA, MKNK1, BBOF1, FAM110B, PCBP1, SYBU,
PNMA8A, JUNB, CA2, MLPH, ALOX5AP, LAMA3, MKNK2, OTULINL, COMP, PKIA, SLC1A1, YIF1A, BTG2, BGN, STK26, MOSPD1, PIK3C2B

Gene list: Compound-E
